Gene set: Maintenance Cd4 Intraepithelial Lymphocytes GSE157453 1
Species: Mus musculus
Database: Enrichr library RNAseq Automatic GEO Signatures Mouse
Study: GSE157453
Set type: genes differentially expressed between conditions of a GEO RNA-seq study

Up-regulated or higher (249):
Gm28661 Gm10073 Arl6ip5 Rps19 Zfp36 Rab5c Atp5mk Clec2d Psenen Sec61b Raly Rps21 Rpl41 Rpl26 Arpc3 Nsa2 Sostdc1 Gm9843 Rpl23 Gm4149 Atp5f1e Ndufa6 Polr2l Tff1 Rpl22
Rps27rt Tgfb1 Gnb2 Rpl28 Them6 Arrb2 B430305J03Rik Rps24 Mrpl33 Nme2 Naca Lsm7 Rpl30 Btf3 Rps2 Rpl39 Gpsm3 Gm8510 mt-Nd4l Chmp4b Ndufv3 Atp1b2 Ppia Rasl11a Eif1
Msrb1 Arln 1700018M17Rik S100a13 Pcbp2 Ndufb7 Nedd8 Atox1 H1f1 GM15662 Rpl17-ps8 Cfl1 Taf15 H2ac12 Rpsa Atp5mc2 Manf Snrpc Ost4 Rps12-ps3 Gm12896 RP23-402O17.1 Mrpl52 Rpl32 Rpl21
Tbca H2-Q4 Gm20403 Cuta Vasp Myl6 Cxcr5 Tmem254 STRA13 E130208F15Rik Cox5b Fam221b Cox5a S100a11 Rpl24 Ccr8 Isg15 Rpl37 Snrpf Gm28437 1810049J17Rik Rpl18 Rpl10a GM10434 Rpl35a
Rp9 Sec61g Mpst Ubl5 H2az2 Gm26620 H3c2 Rpl13 Lrrc8d HIST1H2AP H4c17 Gm3752 Ubald2 Tle5 E130116L18Rik Gltp Nutf2 Cox6c Prkca Rpl6 Lrrn2 Ppp1r18 mt-Co1 Epn1 Edf1
Ndufa11 Gm26558 Snrpd2 Mrps16 Znrd2 GM17349 Gm8186 Uqcr11 Rps13 Uqcrh Gm10306 Pfn1 Uqcc2 Tmsb4x Fmo1 Rps9 Ndufa3 S2bpcox16 Rps27a Wdr83os Rps10 Cd52 Gm26596 Serf2 Rpl27a
Scand1 Rpl11 Rps5 RP24-560O24.2 Rps20 Prrc2a H2ac4 CAAA01147332.1 Arpp19 Trmt112 Rpl18a Lamtor4 H2aj Il17a Rpl29 Pfdn5 Ftl1-ps1 Tpt1 Bbln Tma7 Rpl27-ps3 Tomm6 Cox8a Znhit1 Ndfip1
Gm5148 Higd2a Cox6b1 Rpl14 Gm12895 Npm3 Elob H3f3b Cnbd2 Cyba Pigt D8Ertd738e Il22b Ccr6 Rpl15 Uba52 Rpl27 Gm20695 Rpl38 Uqcr10 Gnai2 Gm8325 Bak1 Abracl Rps7
Rtl8b mt-Atp8 Atp5mg Rpl22l1 Timm13 Lsm5 Rplp2 Arf5 Anp32a Gm9806 Ndufb4 Rpl36al Rpl36a Dpm3 Sub1 Rps11 Rps8 RP23-114A6.7 Ahcyl Smco4 Rps15a Rpl9 Ndufb2 Ndufc2 Mrps21 Trbj2-3
Lars2 Midn Rpl8 Timm10b Rpl35 Snrpg Hint1 Ddit4 Fis1 Gm4971 Selenow Sem1 Pold4 Anapc11 Gng5 Bloc1s1 Rps16 Rpl34 Frmpd3 Ndufa7 Tmsb10 Rpl5 Nmur1

Down-regulated or lower (250):
1600029O15Rik, 4930512M02Rik, 4930518I15Rik, 4930526A20Rik, 9430025C20Rik, A830018L16Rik, Abcc9, Acad9, Actr2, Adora3, Agbl2, Alpk2, Apol6, Arglu1, Arhgap23, Arhgap9, Arhgef15, Arhgef40, Atrip, B2m, BC030336, Bhmt2, Bnc2, Brca2, Brwd1,
C130074G19Rik, Canx, Caprin2, Cd34, Cd38, Cdv3, Cfap45, Cfhr1, Chek2, Clk1, Cpa6, Cpne5, Crebbp, Csde1, Ctcfl, Ctf2, Ctnna3, Cts8, Cul4a, Ddx6, Dgat2l6, Dnah14, Dpp10, Dpy19l4, Dpysl2,
Eif4a2, Elp2, Emc1, Ewsr1, Fam120a, Fbxl12, Fgd4, Foxr1, Gbp8, Gjc3, Gje1, Glrb, Gm10175, GM10974, Gm12481, Gm12529, Gm12696, Gm13092, Gm13722, Gm14494, Gm14849, Gm15427, Gm15459, Gm15500, Gm16459,
Gm17131, Gm17132, GM17555, GM17615, Gm19024, Gm20589, GM20678, Gm21244, GM21750, GM21833, GM21962, Gm29216, Gm29666, Gm37102, Gm37515, Gm38356, Gm3940, Gm42669, Gm42718, Gm42785, Gm42857, Gm42927, Gm43498, Gm43540, Gm43960,
Gm44578, Gm44715, Gm44845, Gm44984, Gm45038, Gm5641, Gm6480, Gm7206, Gm7488, Gm7536, Gm9521, Gm9761, Gm9762, Gnb1, Gtf2a1, H2-Q10, H2-T7, Hadhb, Hapstr1, Hsd3b2, Hyal3, Hykk, Hypk, Ifi47, Ift56,
Il11, Irf2bp2, Kars1, Lamp2, Llph-ps2, Loxl2, Lpl, Lrrc3, Lss, Ltap1, Lypd1, Lztr1, Map3k1, Map3k20, Mapk1ip1l, Mau2, Mdga2, Mdm4, Med13, Mmachc, Mmp12, Mpp3, Mrfap1, Ms4a1, mt-Atp6,
Ndufb4c, Nedd4, Nmt2, Nopchap1, Nox4, Npy1r, Nr2c2, Nras, Nsd1, Ogt, Opcml, Or51ab3, P2rx4, Pam16l, Pan3, Papolg, Paqr6, Pfas, Pi15, Pign, Pkib, Plec, Plxna2, Ppil3, Ppp2r5a,
Prdm11, Prkn, Prpf38b, Prpf39, Psmb11, Ptprc, Rab34, Rapgef2, Rbm15, Rbm25, Relch, RP23-417L14.6, RP24-156K15.3, Rpap3-ps2, Rpl10-ps3, Rpl27a-ps4, Rpl28-ps1, Rpl31-ps8, Rpl35rt, Rps23-ps1, Rps7-ps3, Rrh, Saa3, Septin2, Spic,
Siglec1, Slc22a19, Slc25a37, Slc25a48, Slc28a3, Slc60a1, Slc7a14, Slc7a2, Slco6c1, Smco1, Snhg11, Sod1, Spin1, Srp54a, Srpk1, Srsf5, Ssr1, Styx, Svop, Sycp1, Synb, Syt12, Tacc1, Tbck, Teddm1b,
Tnfrsf10b, Tonsl, Tpt1-ps3, Trbc2, Trim6, Tspyl1, Tyr, Ube2n-ps1, Unc13d, Usp29, Usp50, Utrn, Vangl1, Wdr31, Yme1l1, Yod1, Zan, Zbtb26, Zbtb38, Zc3h13, Zfp280d, Zfp488, Zfp652, Zfp964, Zfp979
